MAP3K8 knockdown 96h MCF7
Homo sapiens, Enrichr library L1000 Kinase and GPCR Perturbations

Set type: genes differentially expressed after knockdown, knockout, mutation or overexpression of the named gene
Resource: https://clue.io/

Up-regulated or higher (300):
TEX11, SETD6, H2BC13, GFRA2, CARS1, NOTCH1, HCG9, KIR3DS1, KCND3, ADAM28, TDRKH, RFX1, PTN, HOXA5, P2RX3, PDIA4, CCDC9, KRTAP2-4, CCL24, BTNL3, MRPL40, NOS1, SP4, LINC00652, ERI3,
DDX4, CGREF1, SLC25A17, FMO3, LRIT1, SLC25A14, HOXD9, SNAI2, PIP4K2C, MYRF, NCAM2, NAPG, HR44, NOTCH3, CA5BP1, PNMT, FOSL2, SRBD1, FNDC11, HOXB9, MICALL2, TMEM63A, FFAR3, PPY2P, MEOX1,
PRDM5, GOLGA6A, NIPSNAP3B, PROX1, LINC03124, NME7, ASAH1, NAA11, ESS2, RRP8, AGFG1, RARB, MAK, BCORL1, SMPD2, PGK2, BAIAP3, IL3RA, RPS3A, SLC50A1, KLHL35, LONRF3, KLC2, UTP14A, SLC38A1,
CCDC90B, CABP2, HPR, C8ORF60, GUCY1A2, PTPN3, H1-5, FPGT, MARCHF5, GRIN2B, DRG1, TDRD3, PALM, DDX10, DLGAP1, KCNJ9, ERCC2, PRKAG2, CCNA1, WDR45B, H4C7, LOC155060, ZNF500, DDX49, GOT1,
IBA57, PTGER1, ANGPTL7, DRC3, SOX1, IQCK, KIR2DL3, MMD, SNX2, LRRTM2, ASH1L, GPR68, TBC1D17, TRMT13, COL4A3, RPF1, USP2, TSGA10, ALK, CYCS, IGLL1, SLC7A4, KCNQ1DN, GFER, MCOLN1,
ADIPOQ, AGPAT4, CYTIP, CHD1L, CACNA1G, KCNQ4, COPS2, ZBTB14, IFT74, FAM90A1, TRAV8-3, CDH20, OGDHL, HES2, HLA-DRB6, BMP6, COL11A2, CANT1, XPNPEP3, GABRG2, KRT17, TSHZ2, GUCY2F, TP53AIP1, BMP2K,
VPS11, LOC100130741, THPO, PPP2R5A, EIF2B5, TBR1, TXNRD1, PSME3IP1, FHL2, KHDRBS2, RTCA, CCZ1, DEFA6, ZMAT5, THAP3, ADORA1, MACF1, POM121L2, DPY19L1P1, ZNF446, SMIM14, PCDHA5, MYBPC2, THRA, BAG2,
KRT19P2, ZNF205-AS1, PLSCR3, ZC3H7B, SSTR5, RREB1, PCOLCE2, LOC100131532, KCNH1, DAXX, ST8SIA2, KLF8, DCLK2, SLC18A3, SLC39A6, IQCH, RASGRP2, TLE6, WRNIP1, GNAI1, SOCS7, MARK2, RXYLT1, POLR3G, CTAG2,
PI4K2A, ZBTB7B, RBP4, CTAGE1, PABPC1, SPP1, MGAT5, ZNF35, PDGFB, ADRA2C, SLC25A38, ZNF324, RGS1, ASCL3, GALR2, CSH2, NEU3, CSH1, GABRA4, ZNF696, GFOD1, NOP16, P2RX2, PDE9A, TAAR2,
TECTA, LRP2BP, VPREB1, AIPL1, LCN1, OPA3, HIPK2, PTPRH, MGC2889, OR2F1, TONSL, NES, PACSIN3, TNFRSF14, CFAP74, VARS1, B3GALT1, CD209, SLC38A12, TJP3, IKZF4, SLC6A7, APBB3, EPB41L4A-DT, POU4F3,
ESRRG, MRNIP, RAB2A, SRP9, LPIN1, SLF2, ECEL1, ZFTRAF1, ALG13, TIAM2, CARD10, CDC42EP1, GRM5, ARHGEF2, CD248, NFIL3, DNAJB2, TXNRD2, CNTN1, MEF2D, GPR85, GON4L, HSPA9, TNFRSF11A, INSIG1,
EPHB3, RHOBTB2, H2AC18, NFKBIE, EIF3M, GUCA1A, ACVR2A, HTATSF1, CEP164, BBS9, PLEKHG3, LGI2, MAFK, TMPRSS3, TOGARAM1, HRC, DGUOK, MT4, GJD2, B9D2, PGAP2, TPPP, LOC100507424, MEX3D, FBXO40

Down-regulated or lower (300):
MBL2, RFX3, SEMA3C, PDIA6, AFF1, RTF2, UBE2D3, KPNA2, APOC4, SETD4, ARID3A, MCHR1, SMR3A, RAD54B, H2BC12, P2RX6, MPHOSPH9, TTBK2, N4BP2L2-IT2, CENPF, SRD5A1, PRUNE1, MTERF4, MAP4K5, MRE11,
ANKRD34C, MS4A5, VAT1, PSMG2, DNAJC4, NT5M, TRMT9B, RTF1, DNM2, CCDC87, SPACA1, COPS6, ADPRH, RPIA, RPL23, TMED1, SCAF8, RNF41, PSME1, F10, NOP14-AS1, CDKN2B, GABPA, TLE1, PLEKHJ1,
LCMT2, P4HB, ELOA2, RBM28, AP1S1, MTNAP1, AMELY, DYRK1A, NIT2, SOS2, GNRH1, SRSF3, RPS6KA4, DLD, DCTN5, DOCK6, MRPL22, AFP, ADRA1A, SUMO2, MED6, ZIM2, ZNF207, PRKCD, RASA3,
SHPK, LRRFIP2, PCDHGA11, F2RL3, CRYBB3, CENPB, ZNF41, STAT5B, PTPA, CSK, DCAF13, ZNF197, OR1A1, GNL3LP1, GSC2, VIPR1, MUSK, NPY2R, ARMCX2, SLC25A40, LRRC41, MAP3K3, PNLIP, RAB11FIP3, NIN,
PIK3C3, ARID3B, ATG9A, LINC00574, HERC3, RPS4X, NSUN7, EFS, TOMM22, C4BPA, TCP10L3, ASH2L, BTAF1, SGCB, AMD1, GINS1, CEMIP2, TSPY1, ZMYM4, FAM168A, RS1, TUBA8, ELF4, GPR135, GTF3C3,
PSMC3, RPN1, ZSWIM1, HDGFL3, LARP4B, FAM186A, NUP205, MAP7D3, CTDSP2, PGRMC1, KCTD3, IGHG1, AMPD3, CISD1, NECTIN3, CDX4, SENP2, IGSF9B, SUPT20H, MOSPD2, TSG101, CCAR2, CELA3B, NUP85, FEN1,
MAGEB3, S100A4, MEG3, ASCL1, UBC, PLSCR1, PDE1C, CTSG, STK25, FANCG, TNP2, HSD17B11, CNN2, PPP2R5E, MCM3AP, KMT2D, IFNA4, ERC2-IT1, SIGLEC5, DNAJA3, SIRPG, RPS6KA6, LPCAT3, UBE2D1, PNN,
SUPT6H, NYNRIN, CTNNAL1, CDH8, MAML3, SLC9A7, TMEM109, PRKACG, UTP3, CCT7, WDR4, OR11A1, ADRB3, RPS29, OSBP2, CLSTN1, TMEM238L, TTTY14, KCNH4, ZNF839, IFNA10, VANGL1, SMARCAL1, TATDN2, SORBS3,
PDE11A, PRSS1, CBR1, YY2, PHLPP1, SERPINB13, SRSF1, CPNE6, ZNF614, ZNF157, PPIL2, PLEKHA8P1, AKAP10, CASP8, THRB, NYX, PVT1, LOC220077, SNRNP27, PARP2, ZNF532, ABO, LINC00260, ERLIN2, CTDSP1,
FGF5, OXT, MED16, NXPH3, LHX5, FHL3, ADH5, TCERG1, C8B, KRTAP4-7, PTPN1, IFNA14, ANKRD53, ITIH4, RPL7A, HYDIN, TLK2, RPS10, CADM4, ARHGEF26, CYP2B7P, ETFB, FABP2, SRSF5, LOC79999,
KCNC1, CAPN10, MCF2, UBA1, SMYD5, PGM5, NCOR1, CELA3A, PSMB8, CCDC28B, CPS1-IT1, RPL13A, FOXF1, KRT13, CDK5R1, ALDOAP2, LRRC75B, SLC39A9, BTD, CSE1L, SARDH, MPP3, WASL, INPP5E, GDF3,
IFNA7, NOC2L, UTY, SOCS3, EIF4G1, ADARB2, DUOX1, RDH8, CER1, RPL13, ETV2, JPT2, LMAN1L, ATAD3A, SNU13, LOC441601, SLC11A2, GABRA6, ABCD1, LOC100131510, IFT46, MAGT1, COG4, RPS24, PLA2G1B
